Organism: Homo sapiens
Source: Harmonizome dataset LINCS L1000 CMAP Signatures of Differentially Expressed Genes for Small Molecules
Set type: small molecule perturbation
Association: gene-small molecule associations by differential expression of gene following small molecule perturbation
Measurement: gene expression by L1000 assay

Increased expression (50):
- 1060P11.3
- BASP1 (brain abundant membrane attached signal protein 1)
- BLNK (B cell linker)
- CBLB (Cbl proto-oncogene B)
- CCNG2 (cyclin G2)
- CD24 (CD24 molecule)
- CD59 (CD59 molecule (CD59 blood group))
- CDK19 (cyclin dependent kinase 19)
- CDKN1B (cyclin dependent kinase inhibitor 1B)
- CFD (complement factor D)
- CLU (clusterin)
- CSGALNACT1 (chondroitin sulfate N-acetylgalactosaminyltransferase 1)
- CSTA (cystatin A)
- CYP1B1 (cytochrome P450 family 1 subfamily B member 1)
- DLK1 (delta like non-canonical Notch ligand 1)
- EFS (embryonal Fyn-associated substrate)
- GABRP (gamma-aminobutyric acid type A receptor subunit pi)
- GATA3 (GATA binding protein 3)
- HMOX1 (heme oxygenase 1)
- ID2 (inhibitor of DNA binding 2)
- ID3 (inhibitor of DNA binding 3)
- JUP (junction plakoglobin)
- KRT14 (keratin 14)
- KRT15 (keratin 15)
- KRT7 (keratin 7)
- LGALS3 (galectin 3)
- LTF (lactotransferrin)
- MAF (MAF bZIP transcription factor)
- MYO6 (myosin VI)
- NEAT1 (nuclear paraspeckle assembly transcript 1)
- NPDC1 (neural proliferation, differentiation and control 1)
- NPIPB3 (nuclear pore complex interacting protein family member B3)
- PENK (proenkephalin)
- PERP (p53 apoptosis effector related to PMP22)
- PPL (periplakin)
- PRAME (PRAME nuclear receptor transcriptional regulator)
- RPL39L (ribosomal protein L39 like)
- SERPINA3 (serpin family A member 3)
- SFRP1 (secreted frizzled related protein 1)
- SMC1A (structural maintenance of chromosomes 1A)
- SVIL (supervillin)
- SYNE2 (spectrin repeat containing nuclear envelope protein 2)
- TFPI (tissue factor pathway inhibitor)
- TLE1 (TLE family member 1, transcriptional corepressor)
- TM4SF1 (transmembrane 4 L six family member 1)
- TMT1A (thiol methyltransferase 1A)
- TPD52L1 (TPD52 like 1)
- TRIM29 (tripartite motif containing 29)
- TSC22D3 (TSC22 domain family member 3)
- TXNIP (thioredoxin interacting protein)

Decreased expression (26):
- ATF5 (activating transcription factor 5)
- BCL2A1 (BCL2 related protein A1)
- BEX3 (brain expressed X-linked 3)
- CXCL14 (C-X-C motif chemokine ligand 14)
- DLC1 (DLC1 Rho GTPase activating protein)
- EDNRB (endothelin receptor type B)
- ENC1 (ectodermal-neural cortex 1)
- F3 (coagulation factor III, tissue factor)
- HBB (hemoglobin subunit beta)
- HBEGF (heparin binding EGF like growth factor)
- IL13RA2 (interleukin 13 receptor subunit alpha 2)
- KLF10 (KLF transcription factor 10)
- MAPK13 (mitogen-activated protein kinase 13)
- MEF2C (myocyte enhancer factor 2C)
- MICAL2 (microtubule associated monooxygenase, calponin and LIM domain containing 2)
- MYLK (myosin light chain kinase)
- PLK2 (polo like kinase 2)
- QDPR (quinoid dihydropteridine reductase)
- RBP1 (retinol binding protein 1)
- RFTN1 (raftlin, lipid raft linker 1)
- RGS10 (regulator of G protein signaling 10)
- RPL38 (ribosomal protein L38)
- RPS11 (ribosomal protein S11)
- SCG5 (secretogranin V)
- STUB1 (STIP1 homology and U-box containing protein 1)
- TENT5A (terminal nucleotidyltransferase 5A)

Set: BRD-K06569345_HG-5-88-01_MCF10A_3_h_1.11_um
